Organism: Homo sapiens
Source: DSigDB
Evidence: expression signature from Connectivity Map microarrays

Down in HL60 cells (58):
GLIPR1, PMF1, TCF4, CXCR3, IL24, TRAF3IP3, TIPARP, ARHGEF40, FUBP1, HEXIM1, PTGS1, GNB5, FRAT1, MIR612, N4BP2L2, VWA5A, NFE2, NUP98, ADRB2, ABCA5, INTS6, KCNN2, NCF1, LXN, PHTF1,
CCR2, FNBP1, SRSF7, CD244, KLHL7, HDAC9, TRMT2B, GCLC, COX20, MPDU1, SYNCRIP, NCF1B, C11orf21, GNPTAB, CCPG1, PCYOX1, NEAT1, LY9, TFEC, TMT1A, DNAAF4-CCPG1, SRSF3, PHLDA1, NCF1C, LPAR6,
DLX2, TBC1D30, BMP2K, SPC25, GCNT1, MS4A6A, ALMS1, TNFSF10

Up in HL60 cells (45):
- ABCA1 (ATP binding cassette subfamily A member 1)
- ABCF2 (ATP binding cassette subfamily F member 2)
- ALDH8A1 (aldehyde dehydrogenase 8 family member A1)
- ANKRD46 (ankyrin repeat domain 46)
- APOLD1 (apolipoprotein L domain containing 1)
- BCCIP (BRCA2 and CDKN1A interacting protein)
- BTBD18 (BTB domain containing 18)
- CCL2 (C-C motif chemokine ligand 2)
- CELF1 (CUGBP Elav-like family member 1)
- CHST7 (carbohydrate sulfotransferase 7)
- CLEC4A (C-type lectin domain family 4 member A)
- CSTF3 (cleavage stimulation factor subunit 3)
- DLEU1 (deleted in lymphocytic leukemia 1)
- DNAJB6 (DnaJ heat shock protein family (Hsp40) member B6)
- HBS1L (HBS1 like translational GTPase)
- HTR2B (5-hydroxytryptamine receptor 2B)
- KCNAB1 (potassium voltage-gated channel subfamily A regulatory beta subunit 1)
- KRCC1 (lysine rich coiled-coil 1)
- LDLRAD4 (low density lipoprotein receptor class A domain containing 4)
- LINC01963 (long independently transcribed non-coding RNA 1963)
- LOC157562
- MICOS10P1 (MICOS10 pseudogene 1)
- MSH4 (mutS homolog 4)
- MTHFD2L (methylenetetrahydrofolate dehydrogenase (NADP+ dependent) 2 like)
- MYH15 (myosin heavy chain 15)
- N4BP2L2 (NEDD4 binding protein 2 like 2)
- NEB (nebulin)
- NT5E (5'-nucleotidase ecto)
- PAQR6 (progestin and adipoQ receptor family member 6)
- PRDM2 (PR/SET domain 2)
- RBM3 (RNA binding motif protein 3)
- RPL31 (ribosomal protein L31)
- RPS20 (ribosomal protein S20)
- RWDD2B (RWD domain containing 2B)
- SCG5 (secretogranin V)
- SF3B3 (splicing factor 3b subunit 3)
- SLC33A1 (solute carrier family 33 member 1)
- SMIM7 (small integral membrane protein 7)
- SNORD54 (small nucleolar RNA, C/D box 54)
- ST20 (suppressor of tumorigenicity 20)
- TAF9B (TATA-box binding protein associated factor 9b)
- TNFRSF10D (TNF receptor superfamily member 10d)
- UCN (urocortin)
- UTP25 (UTP25 small subunit processome component)
- ZCCHC4 (zinc finger CCHC-type containing 4)

Down in MCF7 cells (16):
- SPC25 (SPC25 component of NDC80 kinetochore complex)
- NUP98 (nucleoporin 98 and 96 precursor)
- KIF11 (kinesin family member 11)
- NUFIP1 (nuclear FMR1 interacting protein 1)
- PHTF1 (putative homeodomain transcription factor 1)
- DLX2 (distal-less homeobox 2)
- PAQR3 (progestin and adipoQ receptor family member 3)
- HEXIM1 (HEXIM P-TEFb complex subunit 1)
- ALMS1 (ALMS1 centrosome and basal body associated protein)
- ID2 (inhibitor of DNA binding 2)
- UBE2B (ubiquitin conjugating enzyme E2 B)
- HNRNPDL (heterogeneous nuclear ribonucleoprotein D like)
- GABPB1 (GA binding protein transcription factor subunit beta 1)
- SRSF3 (serine and arginine rich splicing factor 3)
- TTC17 (tetratricopeptide repeat domain 17)
- SYNCRIP (synaptotagmin binding cytoplasmic RNA interacting protein)

Up in MCF7 cells (9):
ACTA2, APOLD1, CDKN1A, CYP1A1, EGR3, GDF15, N4BP2L2, RPL31, RSL1D1

Compound: chrysin
